# LJP009 A549 24H-XMD-1499-10

Organism: Homo sapiens
Source: Enrichr library LINCS L1000 Chem Pert
Set type: genes differentially expressed after treatment with a drug or compound
Resource: https://clue.io/

Up-regulated or higher (32):
DHCR7 CYP51A1 INSIG1 SLC12A2 HTRA1 SQLE FADS1 FDPS NEU1 LDLR EBP FADS2 LPIN1 DBI ALDOC LSS NSDHL SLC2A6 ACAT2 MSMO1 SCD ACSL3 LGALS4 FDFT1 NPC2
LIPG GAS6 HMGCS1 CD9 TMEM97 CDK14 ERG28

Down-regulated or lower (5):
LUM, RBP1, KIF20A, PDGFRA, CFI
